CRCGN016_MCF10A.WT.HP_24H:G10
Homo sapiens, Harmonizome dataset Carcinogenome Chemical Perturbation Carcinogenicity Signatures

erythrosine 100.97 um perturbation at 24 h in MCF10A.WT.HP (Carcinogenome)

Set type: small molecule perturbation
Association: gene-small molecule perturbation associations by differential expression of gene following small molecule perturbation
Measurement: gene expression by L1000 assay

Increased expression (1000):
PTGS2, HMOX1, IGFBP3, DNAJB1, HSPA1A, CXCL2, TRIB1, GADD45B, CEMIP2, SERPINE1, DUSP14, H2BC21, POLD4, CHIC2, ID2, WIF1, HSPA1B, H2BC12, TNIP1, UBQLN2, COMP, BAG3, CDPF1, DNAJB2, H2AC19,
IL1B, SLC2A6, ADRB2, HERPUD1, CADM1, PPP1R15A, SQSTM1, FAT1, LRP10, FOXO4, H1-2, TUFT1, MYL9, MMP1, ALAS1, RAP1GAP, TICAM1, MVP, RELB, RGS2, LYN, GFOD1, AP1G1, PTPN1, NUCB2,
H2AC6, ATF3, GABARAPL1, ZNF668, HSPA6, ABHD4, SLC35B1, IER2, TMEM127, TXLNA, H2BC4, JUN, CXCL3, PTHLH, ARHGEF2, IL23A, MMP10, ADRM1, RND1, PMAIP1, ZNF222, PAF1, STX4, TRIM36, FOS,
RALA, LOC128125814, CCL3L3, MACO1, ZNF586, H2BC9, ATOSB, BCAS1, IER5, BTG1, LIN37, ARMCX5-GPRASP2, RMC1, COL7A1, NOSIP, ISG20, AMOTL2, TERF2IP, CRELD2, TRIM8, MON1B, DDX27, EHD1, RTF2, DDA1,
IGF1R, ZC3H12A, ZBTB10, ZNF764, GATA2, MUC13, MISP, DNAJB4, MAP1LC3B, MLLT11, ZW10, H2BC5, SLC75A1, CCP110, HSPA5, SMIM29, KLHL21, HBEGF, MAP2K3, ELOVL4, IRF7, LITAF, CD83, MAFG, UGDH,
RNASE7, TIMM22, RBM22, KCNK1, ARID5B, IER3, BSDC1, TNF, SEPHS2, GADD45A, ATP1B1, STK10, PIK3CA, CYP27B1, SLC25A44, KIF3B, IST1, ACKR3, ARL14, KDM6B, PPY, CCL2, BAMBI, ZNF804A, ISG15,
TESK1, THSD1, JUND, IL6, CDK2AP2, FICD, ZCCHC2, FHL2, SH3BP5, RGPD1, LARP6, SPOCK1, RASAL2, JMJD6, PFKFB3, LAMB3, KRT6B, SPATA2L, INHBA, KRT17, PXDC1, PRR13, COL8A2, MANF, CANT1,
HCCS, DOHH, CTSA, ADIRF, CAPN9, TP53BP2, SMIM40, GCC1, SKIL, CYB5R2, ZNF232, HSPH1, SNX11, SEMA3E, TMC7, KRT8, LIF, TIMP2, TFIP11, SLC36A1, CSRNP2, IFT70A, EDN1, HSPA1L, NFKBIA,
NACAD, SDC4, C6orf89, ZNF426, YIPF1, ZNF10, HIVEP1, EPHA2, LOC127933115, UFD1, RNF25, DHRS9, PWWP3A, H2AC7, TOR1AIP2, SERPINB8, SOX4, STXBP1, MSMB, NDEL1, TPD52L2, EXO5, REL, RUSC2, ADRA2A,
ARC, SGTA, GOSR2, ELF4, CSF3, MYH9, TWIST1, ADM, KRT23, KIAA0040, RAB8A, TBX3, CCL20, DDX49, KLHL9, CDKN2AIP, LOC100652777, PPDPF, STX5, TNN, SLC38A1, MMP3, TPST2, SLC30A1, TNFAIP8L2-SCNM1,
SCAND1, PEX26, ARID4B, SUPV3L1, CHAC1, RIOK3, SHISAL1, TMBIM1, STIMATE, ZNF165, TMUB2, TTLL7, MAFF, ALOXE3, GARS1, KIAA0930, PHKG2, CALCOCO1, ARSA, PPP2R5B, SERPINB7, SPI1, FSCN1, BRINP1, GRB7,
RRAGC, ARMCX3, TXNRD1, NALF1, LGALS8, IFNG, NUAK1, CA4, ADO, GBA1, TES, INPP4B, UBAP1, MX1, DRAP1, NRIP1, SDF2L1, KCNMB4, CEBPG, DLGAP4, CXCL14, OSBPL2, SPOCK3, LAMC2, TMEM40,
GDPD5, CSF2, TUBB2B, SEMA5A, MICAL3, DOCK3, ZRSR2, CNKSR3, SLC12A2, KIAA0319, TBCC, CD2BP2, ZNF257, CD55, CIRSR, FAM193A, GMEB2, PSMD2, SLC10A3, ARID5A, CTSZ, PTPRK, IL26, MUC2, RLF,
KCNJ3, PI3, FAAP24, RYBP, ZFP69B, CCDC181, CLN8, FGF18, NRBF2, MCUR1, TRAFD1, LRRC49, BDKRB2, B3GALT4, TUBB2A, ITPKC, GPRC5B, MORC2, WFS1, DZANK1, SEC62, YIPF3, DERL2, EGR1, GPR137B,
MARK1, FUT1, ITGAV, PPP1R11, PLA2G4C, SLCO3A1, RAB30, MMP9, CLCN4, ABHD8, RABEP2, SOWAHC, DRAM1, KLF4, GPRC5A, MKNK1, SERTAD3, FAM13B, RAP1B, COL17A1, ARHGEF18, MOG, CD24, JMJD4, ZNF136,
CTAG2, IRGQ, OPTN, AJAP1, MICAL1, SELE, ZNF365, CREB3L4, PPP1R16B, SEL1L, PEA15, PAGE1, PLOD3, ZNF500, PACS1, LYPD3, CXCR5, DUSP8, AMIGO2, DNAJB9, DFFA, FKBP1B, PRSS3, DNAJA1, PLEKHM2,
ART4, RNF125, RBM42, MMP24OS, MYBL1, NGFR, CCL4, CDIP1, ELMO1, SRP14, HDAC9, DNAI4, MOSPD1, EFNA1, PRRX2, CCN2, LSG1, DNMT3A, IL11, ZNF281, TMEM35A, GNL1, PMP22, REG1B, SLC39A14,
MT1M, RB1CC1, SLC6A14, IFRD1, JUP, KLHL24, ATPAF2, BCL9, CAV1, ZNF304, H2AC4, CARS1, PODNL1, CRX, CRIM1, CSPP1, BMP2, MOCS1, ETS1, HYOU1, ZBTB3, SNIP1, ARHGAP25, H3C7, NR4A3,
EXOC6B, F11R, TRIM52, MT1E, PGPEP1, BCL10, CYB5R3, ZBED2, H2AC11, OMD, NAP1L2, G0S2, THBS3, MARCHF2, RAB21, CORO1B, ATP13A1, MAPRE2, ATG101, PTBP2, TJAP1, CCND3, CRLF2, ADAT1, PKP1,
OLFM4, ELOVL1, ADAMTS5, SPAG9, WDR26, OLFML2A, LYRM1, FBXL18, DEGS1, PTPRE, MAF, ELL3, CDIPT, PITPNM1, LUZP1, CYTH1, RFNG, SMAD7, BTBD7, ZNF536, INHBB, NEDD9, ABCC1, SART1, ZNF235,
BTG2, DNAJC6, ASB8, TGFA, MAGI2, SLC44A1, APOD, TNIP2, VCPIP1, HCAR3, LOC124906748, GDAP2, GPR17, RBBP6, MAG, DAB2, AKAP12, RRAS, BRF2, COL9A2, ESS2, LCMT1, COQ10B, ATP6V1E1, HOXA1,
TAGLN2, CCRL2, HIRA, SPATA7, FRZB, BCOR, KLK1, SFXN3, DENND2A, UBA52, SRD5A2, RND3, NFE2L1, ANGPTL2, TASL, KATNIP, ZNF682, MEF2B, TMSB15B, TNFSF9, EIF2AK3, NINL, LSR, MBTD1, FRMD4B,
ZNF197, RAI2, GSDMB, SLC16A2, MEF2D, IFNAR1, TUT7, MT1G, ELAPOR1, TMEM132A, ISL1, DAPK3, BRMS1L, ASB1, LONRF3, MAD2L1BP, MEAK7, KANK3, CHST15, CX3CR1, ICAM5, TERT, CLDN4, TMEM184B, ZNF155,
NUAK2, SH2D2A, JADE3, TRHDE, ZC3HAV1, CAB39L, TOB1, AATF, PPP3R1, PHF21A, THBS1, PCDHA9, MUC3B, PLA2G15, TFF3, MED8, HSPA13, SWAP70, BCL3, GDI1, KIF13B, HDAC5, REXO2, SUPT5H, ZKSCAN5,
WNT5B, KCNK10, MICB, CD37, JHY, ZNF529, ITIH5, GRM3, EN1, WDR44, PPP2R5E, BDKRB1, SUGCT, FYN, RAB8B, LRRK1, EFHD1, KRT6A, GLRX, PPP1R14D, ANGPTL4, CA10, TSPAN15, RUBCNL, MMP24,
MAP4K4, DAPP1, ZNF212, LRRC41, H2BC3, INA, DOK7, TMEM59, HTRA1, DIXDC1, BRD4, ZNF362, FAABTP, PRR14, RAB11FIP1, ID3, TMEM265, TNFRSF12A, PLAUR, RHCE, PSENEN, CCL17, MOBP, RHBDF1, NDRG1,
TFE3, ZNF652, HECTD3, SNAPC4, KLHL18, FOSB, AGO4, TTBK2, SPINK4, WDR13, TSPAN7, SAMD9, NCF2, MCOLN1, PEX5L, IL3, PSG5, SPSB1, MMAB, KLF7, TRMT1L, TNFRSF9, NEFH, ARG2, PHF14,
TNFAIP3, ZNF385D, AOC2, VEGFA, SEC24C, UGT8, SEC14L5, ZMYM5, H2BC15, TMEM176B, STUM, SCG3, HSD11B2, TRPC4, CORIN, FGFR1, KLK2, PLAU, GNAI2, TOB2, ACHE, RIN2, ID1, MT1F, SPIB,
DENND5B, DDRGK1, SLC39A7, RNF40, CRCT1, UBFD1, TCF7L1, AIPL1, USB1, TRIM49D2, NUPR1, COPG1, UBQLN3, KRT5, ODR4, DRC3, PAQR3, SOCS3, BPGM, BIRC3, PI4K2A, FRMPD4, BACH2, CAMSAP2, CENPB,
MAPKAPK2, INPP5K, YPEL5, RSAD2, CYSLTR2, MGLL, MS4A12, PALM, ZG16, SRP19, FGF4, RTN2, PELI1, PLIN2, SLC49A3, CDSN, GTF2F1, PLPPR1, RNF103, CAMTA2, GRK3, MTCL1, ADAP2, ZSCAN26, HCK,
KCNMB3, PDPN, FZD8, SP140L, TSC22D2, CEMIP, SMG5, ARFGAP1, CAMTA1, SLC2A1, RAI14, ATP6V0D1, UNC13A, KCMF1, IL37, CD38, ZBTB43, P3H2, ARHGAP17, WHRN, ZBTB17, CEBPA, GAREM1, SV2C, KRT12,
PDE12, SMAD3, JCAD, GTPBP2, CD177, ZNF141, CPTP, DKK3, P4HA2, SERTAD2, GCNT3, OTULINL, RTN4, CREB5, NEUROG1, RASGRP3, PPP6R1, OTUB2, JOSD1, GNAT2, NXPH3, SPTA1, TBC1D19, CAVIN3, ZNF696,
GRN, DYNLRB1, CDS2, NR1H2, RAB11FIP5, H2BC11, ZNG1A, CSNK1G3, DPYSL4, GCNT4, TMEM212, HIC1, SLC3A2, IP6K2, CD2AP, CACNA2D1, GOLT1B, CLCF1, TPD52-MRPS28, PPP1R13B, DIP2A, PAOX, SYNDIG1, PRAMEF13, TRIM45,
CPLX3, FBLN2, PPM1E, TMEM41B, CEP162, AOC1, BRDT, FASTKD5, IL1RAPL1, FABP3, ARL4C, TRIM21, CCDC121, CDKN1C, CTNNBL1, DBNDD2, VPS37C, ELL, DLX2, KIF1A, TMC5, GUCA2A, SSTR2, BCAS2, ACTR3,
TIMM50, DPP4, PARP12, DDAH2, STIP1, ST3GAL1, SLC4A8, ANKS1B, NPIPA6, DAZ2, SLC29A3, CTNS, ZNF589, OPLAH, GATAD2A, NAA60, BTBD8, GGTLC1, SMIM10L1, H2BC17, SCRN3, ABCD2, SAFB, GREM1, WNT11,
FBXW7, GHRH, NALF2, DDX52, GPR153, MSANTD3-TMEFF1, SOX9, MC4R, ZNF225, SARM1, HSD17B6, FCRLB, FAM53C, RNF19B, GABRB1, USP47, AP5Z1, PDE2A, PMM2, GDF3, MCL1, MT1H, MTSS1, NDE1, SEZ6L2,
QSOX1, MOK, DNAJC12, ABHD5, ANKRD40, ARMCX1, KDSR, SLC12A6, CELA3B, SLC2A4, LRFN3, PHLDA3, BCORL1, ABCB1, LEFTY1, LGI1, PTPRR, PLCB4, GCG, SYNPO, EGFL8, CLSTN2, OSBPL10, CD22, LONP1,
FSTL1, CCPG1, GPR75, RND2, TMCC1, NUP58, KHDC1L, BARX1, DIPK1A, PGM5, ACVR1, ANKRD44, ARHGAP29, ZNF611, ADAM2, ZNF415, KLF11, DERL1, PCSK5, STAU1, NFKBIE, RETREG1, AP5S1, CTRL, VPS35L,
ZNF613, RAPGEF6, CWH43, NOP14, TMEM140, NECTIN2, ZNF440, OASL, CREB3L1, DBN1, RABAC1, PGK2, AQP8, STX3, MAP3K9, DAZL, RBM38, MOB3B, GLRX2, DUSP4, FOXF2, KIF26B, NXPE4, KANSL1L, CERS2,
IFIT2, MMP15, PRKRIP1, PRR7, GPRASP1, PSEN2, VEZT, TRIM62, TNFAIP1, RHAG, ZXDB, SYT12, RGS16, SP4, KRT34, NRDE2, HIRIP3, TMEM39A, FST, PDZK1IP1, FBXO2, PNLIP, RNFT1, DYRK3, SAFB2

Decreased expression (935):
TIMM9, DDIT4, CCNB2, POLE2, IARS2, OXA1L, KIF14, SDHB, PSMG1, CDK4, PGM1, HADH, DCK, PSRC1, TOP2A, TSPAN6, LDHD, CCNA2, NUP133, GALE, CDK1, MNAT1, PSME1, ADI1, MRPL12,
MYC, LBR, SYPL1, PCNA, CRYZ, GET1, NUP205, NISCH, MRPS7, RFC2, SLC37A4, GTF2A2, PPA2, DLGAP5, MAD2L1, DEPDC1, KIF20A, UQCR10, MRPS16, C1QBP, TCERG1, GTPBP8, UBR7, AMDHD2, CCNB1,
GLOD4, SPAG7, PCBD1, CPNE3, STMN1, NNT, TMED10, HAUS4, PHKB, RPIA, OXCT1, ABCE1, NIPSNAP1, ITGB3BP, PDHB, PMS1, TP53, NSMCE4A, B4GAT1, BIRC5, NIPSNAP2, HDAC2, RSU1, MRPL58, FKBP3,
COMMD10, ZNF83, SLC35A1, OXSM, PTCD3, NT5DC2, CENPA, MSMO1, CDCA4, TMX1, PAXIP1, SNUPN, PBK, KIF11, ANAPC1, SUPT16H, MMS19, NUP85, TFDP1, GPHN, DTYMK, MDH1, TSC22D3, SUCLG2, GMPR2,
SPG21, ACOD1, TFB1M, MTERF3, CDKN3, COQ3, COG2, PRMT5, CKAP2, SEC23A, KDM3A, PLK1, LRIG1, NCAPG2, MOCS2, SLC25A40, LRBA, DBF4, ATP5F1A, COQ2, ASPM, MECR, SDHD, PUM2, DLAT,
DCPH1, MAP3K5, SCYL3, MCM9, ADH5, C2CD5, SACM1L, STUB1, XPO1, KYAT1, RACGAP1, AUH, FLOT2, ITGAE, TDP1, CETN3, PRUNE1, MCM3, ATP5PO, AKAP11, PDSS1, OSGEPL1, GCSH, KYAT3, ANAPC15,
DHRS4, TRMT11, RIDA, BSPRY, CDCA3, PARP2, IPO4, CLPX, CNIH1, SUCLA2, TRAP1, TSEN2, ISOC1, GFUS, PLS1, MKRN2, DNM1L, ELAVL1, POLR3K, CHAF1B, PSIP1, LSM6, CDC23, ARPC1A, HMMR,
TRMT5, WASHC4, KRCC1, MIS18A, ANAPC5, ZNF451, PRCP, NME4, ETV1, TMEM126B, SLC5A6, SESN1, HEATR1, INSIG1, WDR6, MRPL3, WDR12, VRK1, EAPP, COASY, PLSCR1, DEAF1, HDAC3, YKT6, CCNG1,
CDC20, COG4, GPN3, NARS2, MRPS27, GYS1, NUSAP1, PIP4K2B, RPA3, NCAPD2, MPZL2, AURKB, RHOT1, SLC25A13, FN3KRP, LYPLA1, ETFB, AXIN1, CSTF3, PARP1, GEMIN2, SPC25, POLR2M, PSME2, KIAA0586,
CDC25C, NPM3, FAM216A, HLTF, NUP37, MTG1, SELENOF, UBE2C, UQCRC1, AGL, BORA, SKIC8, EML4, STX10, BST2, EVL, APPL1, RWDD2B, ZDHHC6, SREBF1, ADSL, PRMT3, PIMREG, AKR7A2, PAICS,
RESF1, ICMT, HSDL2, CASC3, NEDD8, HEATR3, COMMD8, ECHS1, TTK, RMI1, OIP5, TRIM28, SRSF2, ASF1B, KIF23, FDFT1, TYR, NDUFS3, SLC38A6, MTHFD1, FBXO5, SMC4, NCAPH, SLC27A5, PEX3,
CARS2, KIF18A, MACROD1, DNAAF2, PRKAG1, SELENOT, PYGL, ALG6, MCCC2, COQ6, ELP4, SCFD1, EXOSC8, IMMT, UBE2E1, BCL7B, SKIC3, ERAL1, AURKA, XPC, ACADM, SRP9, NDUFA10, POLG2, CCNF,
HSPA14, NSA2, PARPBP, NUP54, CZIB, SNX2, RHOT2, HLA-DRB4, TMPO, CYCS, ACYP1, THAP11, APEX1, PNKP, G3BP1, CD58, ZNHIT3, SDHAF3, GART, EZH2, REEP5, HACD3, DCPS, MRPL16, IARS1,
NUDT6, NUP43, SHMT1, INTS14, UBP1, BTN3A2, CUL4B, CHEK2, CDK2AP1, ANKRD17, SMARCD3, NDUFB2, NDUFB6, IPO5, MAPK9, SELL, PPP2R1A, ATP5MC3, MED28, PCID2, FKBP5, UBA3, EXTL2, RNPEP, LOC128966622,
DONSON, CPVL, SDR39U1, POLR1A, MRPL19, ZNF106, KIF1B, ERCC6L, BDH1, SUMO4, BCS1L, ECI2, CLNS1A, UBR5, PGAM4, NIF3L1, NEK2, COPS4, TPX2, PPARG, ARB2A, SNRNP25, ZWILCH, ENOPH1, RSAD1,
FBXL5, UCHL5, TRAPPC2L, TMEM168, POT1, SLC25A3, MYO5C, QARS1, GTPBP6, AP5M1, SKA1, HNRNPR, NFU1, B3GNT2, ILK, ZBTB25, CUTC, DCXR, MAT2B, ESD, POLA2, VWA8, KLHDC2, UQCRFS1, MGST2,
ACTR1B, RFC3, UXT, TXNRD3, PEX11B, PSMD10, RPL39L, HMG20A, YME1L1, TIA1, MBIP, TACC3, DHX29, MRPL35, BLTP2, SNX5, KIF15, RRM1, DMAC2L, KIF4A, DDX46, THOC7, ACP6, TASOR, HNRNPDL,
ZMYND11, RWDD1, TMEM38B, PIK3R1, IFRD2, U2SURP, ASF1A, CREG1, PEX7, SPTSSA, DPY19L4, GSTK1, SEMA4D, SHCBP1, ACTR10, CAVIN2, SF3B3, MTREX, SLC30A9, SPAG5, P4HTM, TOP2B, DSG2, TCTN1, NEDD4,
ASL, CUL1, ECHDC1, MRPL15, MICU2, NPC2, CD320, HSD17B10, RXRA, ADNP, ATP5F1C, HDHD5, ATMIN, APIP, RYK, USP1, EIF3E, ANXA6, METTL17, PAK4, CENPS-CORT, DNAJC24, CISD1, PAFAH1B3, RAB3D,
DCP2, CAPZA2, CDC25B, OSGEP, TUBGCP3, TARBP1, MRPL17, IDE, SCD, TP53RK, NDC1, KCNAB2, CEP55, PCDHB11, VAV3, GINS2, CAPN7, KDELR1, FOXRED2, ZMYM1, PRKDC, MLH3, SOSTDC1, RHOA, MPHOSPH9,
DCTD, THG1L, MCMBP, NEK9, MPZL1, CCNI, DNAJC13, ZFYVE21, PGRMC1, NEIL3, FASTKD3, SNX17, ELOVL6, GRSF1, VDAC1, GATD3, DHFR, GCDH, ENO1, ARMC1, SPTLC1, CRADD, MBTPS1, RAB4A, SLC43A1,
MRPL42, ALDH18A1, SLC25A10, AP3B1, CSE1L, SRSF6, TSPAN3, RDX, TTC27, CCDC47, RBM47, SOAT2, RNF130, DHPS, KRTAP5-2, SREK1, BCKDHB, FBXO17, USP39, NHERF1, PCYT2, SRMS, POLD2, PSMB5, TSKU,
MED4, BAD, PLOD1, NUP88, AFG3L2, ECI1, RASSF7, FUCA1, ICE2, DHCR7, ATAD2, TROAP, LARS1, CRTAP, IPCEF1, ARPC5, LY75-CD302, DDX50, APOO, H2AZ1, DPYD, THAP12, MCUB, MSL1, DAPK1,
CRYL1, ERLIN1, CKAP5, TCFL5, GDI2, ARL6IP4, GTF2I, GALK1, ASDURF, ISOC2, LSM4, CTSO, CAPRIN1, NIT2, HNRNPF, MRPL39, TYW1, AKAP7, SARS2, PRDX3, SDHC, RMND1, PTOV1, GTF2H5, RAN,
GRHL2, HMGN1, PCYOX1L, TOMM22, PTCH2, TRIP6, HS6ST1, EXOC1, RPS6KA1, TRMT61B, ADD3, RBL2, APEH, TMEM43, IBTK, NCAPD3, SUOX, KDM1A, LOC124905557, POP5, CENPC, CHL1, MLANA, INPP5A, PIGF,
PRC1, TMEM187, RAB20, MRPS2, SNRPN, TBC1D4, MED21, UBE2E3, PSMA3, PARP4, PLGRKT, MELK, CTR9, NPTN, GLB1, PFAS, DERA, PLSCR4, PRMT1, CCNB1IP1, UROS, FOCAD, CBX3, SET, HJURP,
KIF20B, USP8, MRPS35, PPP1R14B, ATRIP, PPP1R8, PER1, NIP7, RB1, PUDP, HDGFL3, IPO9, LTA4H, CBR3, NAA15, SERBP1, CASP8AP2, SRSF7, MEMO1, UBA2, SMARCC1, MRPS33, GTF2E2, DCBLD2, ZNF276,
SLC29A2, CUL4A, HOOK1, ALDH3A1, VPS26C, FAM3C, MKKS, FKTN, PRKCH, SIGMAR1, TDO2, CCT4, RAPGEFL1, NOAZFP, SUV39H1, AK4, SLC41A3, NAT10, HMGN4, RPL35, ERCC8, SEC23IP, GNL3, MFF, ZFAND1,
HMGB2, AKR1A1, TGFBR2, SUB1, LMNB1, IMPDH2, PINLYP, CDC123, IDH1, TMEM97, PCNP, LANCL1, NDUFA3, DSN1, FASTK, SIRAL2, NCK1, LOC124908558, NHP2, MRFAP1L1, NDUFS1, TRAPPC4, RCAN2, BARD1, TM9SF1,
KIF2C, SYCP2, RLIG1, GGCT, CAMK2G, STAT1, FASTKD1, CADPS2, ZNF260, NDUFC1, RAD17, PDCD2, TMOD3, AIFM1, GGH, CENPE, PRELID3B, RBM5, TMEM230, HERC1, HOXB9, PIK3C2G, ABCD4, KCTD20, ANP32E,
TBC1D10C, UGP2, RTRAF, ABCB6, STARD13, VDAC3, TMEM106C, RPS3A, POLR2F, TCTN3, CDC42EP4, RPS26, UBXN8, PCMT1, MOAP1, ETFA, CCT7, PFKM, GET3, VPS45, MCRS1, GAMT, NR1D2, SSRP1, AGPAT3,
GSTA4, HMG20B, CTNNBIP1, TTC3, AKT1, RNF103-CHMP3, CDKN1B, CAND1, CENPX, NUCKS1, SAE1, BRCC3, PCYOX1, SSBP1, SPDL1, TBP, HEMK2, CABIN1, ABHD10, GLRX3, DUS1L, NUDT15, CRYZL1, MFN1, EHBP1,
LRRC40, RPRD1A, HMGCL, PCCB, METTL3, WDR41, CLN6, COL3A1, ABCD3, HSD17B8, BAHCC1, OCRL, MMP26, SPARC, TEX30, PRB4, SLC25A12, GCAT, VBP1, INPP5F, POLDIP2, TBCD, SLC30A5, MTX2, SLC25A2,
MKI67, IQGAP2, NDUFS4, POLR2L, SPRY1, FIRRM, UNG, EMC9, AMFR, PDF, PON2, OLA1, PHB2, PUS1, EXOC5, SH3YL1, GGA3, FAM20B, KAT5, ALG5, ERMP1, KDM3B, GCA, NSUN5, SNRPA,
RPL36, CYFIP1, NUDT3, TSEN34, STAT5B, SCAP, MCM10, SKP1, ADISSP, NHLRC2, DDX51, GRB14, CAMKMT, TMA16, MARCHF7, TRIP13, MBNL1, BTBD2, ERCC2, PMF1-BGLAP, SCGB1D1, ABCC4, POLE, CA9, ZNF32,
CHURC1-FNTB, BCAP29, ZNF783, STK25, PDS5A, TTC19, MRPL44, PPP1CB, PRKAR1A, GIN1, ATP5F1B, YEATS4, SEPTIN10, NCAPG, TBC1D9B, SRSF9, SMARCE1, SIVA1, KDELR2, COL1A2, CAV3, ARHGEF10L, TOM1L1, DIRAS3, TMEM267,
XRCC5, SCML2, PSMA4, LSM2, PRG2, COA4, ATP5PF, GADD45GIP1, SETD3, SLK, CS, TCAF1, SHPK, ST20-MTHFS, MTFR1, LIPT1, PPIC, SPPL2A, F2R, UBL3, GALNT11, TRIM6-TRIM34, GLRX5, REV3L, PANK3,
LAPTM4B, IFT46, PDIA5, TMEM147, ACSL3, PNN, EIF2B1, RBMX, RPL10L, DNMT1
